Gene set: CPC014 PC3 24H-ei-215-10.0
Species: Homo sapiens
Database: Enrichr library LINCS L1000 Chem Pert
Set type: genes differentially expressed after treatment with a drug or compound
Resource: https://clue.io/

Up-regulated or higher (75):
- ACSF2 (acyl-CoA synthetase family member 2)
- ADCY2 (adenylate cyclase 2)
- ADH5 (alcohol dehydrogenase 5 (class III), chi polypeptide)
- AKR1C2 (aldo-keto reductase family 1 member C2)
- ANKRD12 (ankyrin repeat domain 12)
- APOE (apolipoprotein E)
- ASCL3 (achaete-scute family bHLH transcription factor 3)
- ASRGL1 (asparaginase and isoaspartyl peptidase 1)
- ATF1 (activating transcription factor 1)
- ATP13A1 (ATPase 13A1)
- ATP1A1 (ATPase Na+/K+ transporting subunit alpha 1)
- BAX (BCL2 associated X, apoptosis regulator)
- BCR (BCR activator of RhoGEF and GTPase)
- C2CD5 (C2 calcium dependent domain containing 5)
- C5 (complement C5)
- CASKIN2 (CASK interacting protein 2)
- CAV2 (caveolin 2)
- CAV3 (caveolin 3)
- CCKAR (cholecystokinin A receptor)
- CCL25 (C-C motif chemokine ligand 25)
- CCNA2 (cyclin A2)
- CDC14A (cell division cycle 14A)
- CDHR1 (cadherin related family member 1)
- CHRNA9 (cholinergic receptor nicotinic alpha 9 subunit)
- CLN3 (CLN3 lysosomal/endosomal transmembrane protein, battenin)
- CNKSR1 (connector enhancer of kinase suppressor of Ras 1)
- CNTN1 (contactin 1)
- COCH (cochlin)
- CPD (carboxypeptidase D)
- CRBN (cereblon)
- CREB1 (cAMP responsive element binding protein 1)
- CYP2W1 (cytochrome P450 family 2 subfamily W member 1)
- DARS1 (aspartyl-tRNA synthetase 1)
- DCAF10 (DDB1 and CUL4 associated factor 10)
- DCAF11 (DDB1 and CUL4 associated factor 11)
- DMWD (DM1 locus, WD repeat containing)
- DNAJC6 (DnaJ heat shock protein family (Hsp40) member C6)
- DNMT3L (DNA methyltransferase 3 like)
- DTL (denticleless E3 ubiquitin protein ligase adapter)
- ERLIN1 (ER lipid raft associated 1)
- GCFC2 (GC-rich sequence DNA-binding factor 2)
- H2BC8 (H2B clustered histone 8)
- HACD3 (3-hydroxyacyl-CoA dehydratase 3)
- HNRNPH3 (heterogeneous nuclear ribonucleoprotein H3)
- HSD17B11 (hydroxysteroid 17-beta dehydrogenase 11)
- JUN (Jun proto-oncogene, AP-1 transcription factor subunit)
- KDM3A (lysine demethylase 3A)
- KIF15 (kinesin family member 15)
- KIF2C (kinesin family member 2C)
- MNAT1 (MNAT1 component of CDK activating kinase)
- MVB12B (multivesicular body subunit 12B)
- NEU2 (neuraminidase 2)
- NOSIP (nitric oxide synthase interacting protein)
- NOTCH1 (notch receptor 1)
- OR2B2 (olfactory receptor family 2 subfamily B member 2)
- PAX4 (paired box 4)
- PHKB (phosphorylase kinase regulatory subunit beta)
- PLCE1 (phospholipase C epsilon 1)
- PPARG (peroxisome proliferator activated receptor gamma)
- PPFIBP1 (PPFIB scaffold protein 1)
- PRKAG2 (protein kinase AMP-activated non-catalytic subunit gamma 2)
- PRPH (peripherin)
- PTGDR (prostaglandin D2 receptor)
- PTK2B (protein tyrosine kinase 2 beta)
- RPA2 (replication protein A2)
- RPAIN (RPA interacting protein)
- SDHAF3 (succinate dehydrogenase complex assembly factor 3)
- SMC1A (structural maintenance of chromosomes 1A)
- SNCA (synuclein alpha)
- TAOK2 (TAO kinase 2)
- TRAPPC3 (trafficking protein particle complex subunit 3)
- TRIM13 (tripartite motif containing 13)
- VWA7 (von Willebrand factor A domain containing 7)
- WFDC8 (WAP four-disulfide core domain 8)
- XK (X-linked Kx blood group antigen, Kell and VPS13A binding protein)

Down-regulated or lower (83):
APAF1, CAPNS1, COG7, CRK, NPHS1, MAPKAPK2, ADGRE3, GUCY1A2, AMD1, EGFL6, ATP5MJ, COPE, SPAG7, ASB1, FOLH1, MTFR1, BABAM2, LSR, BCLAF1, LAGE3, CES3, LINC01565, GPX7, ASAP3, GMIP,
HMGCS1, CNOT4, CD86, ASB8, ELAC2, OXCT1, MYL9, ACTB, CFLAR, ACTR5, CDC16, DCAKD, ADAM5, GFI1B, ACOT7, DDX3X, AMH, DPY19L2P2, ALAD, FERMT2, TIMM17B, CASK, ESRRA, DUSP3, IPO9,
RECK, FGFR2, KPNA6, ACOX1, ACAA2, KIFBP, CAPN3, ADGRB3, COPZ1, ATP8B4, ADAMTS7, DEGS1, CAPRIN1, PSME2, CEP85, FGFR3, LBR, TGFBR2, KIF14, ARMH3, ARL1, EED, HLA-DMA, STAT5B, AURKA,
CALU, ZC2HC1C, MYCBP, FXYD3, CNIH1, JMJD6, IKBKE, RPL39L
